# CPC013 NPC 24H-BRD-K47764688-10.0

Organism: Homo sapiens
Source: Enrichr library LINCS L1000 Chem Pert
Set type: genes differentially expressed after treatment with a drug or compound
Resource: https://clue.io/

Up-regulated or higher (43):
- MVB12B (multivesicular body subunit 12B)
- RPAIN (RPA interacting protein)
- CPD (carboxypeptidase D)
- CDC42 (cell division cycle 42)
- RRP8 (ribosomal RNA processing 8)
- CD40 (CD40 molecule)
- CEP76 (centrosomal protein 76)
- ASRGL1 (asparaginase and isoaspartyl peptidase 1)
- RBM15B (RNA binding motif protein 15B)
- TFAP2A (transcription factor AP-2 alpha)
- SEC61A2 (SEC61 translocon subunit alpha 2)
- PRDM2 (PR/SET domain 2)
- SCCPDH (saccharopine dehydrogenase (putative))
- ADCY9 (adenylate cyclase 9)
- RRN3P1 (RRN3 pseudogene 1)
- ADAMTS8 (ADAM metallopeptidase with thrombospondin type 1 motif 8)
- PPP2R5E (protein phosphatase 2 regulatory subunit B'epsilon)
- DHRS7 (dehydrogenase/reductase 7)
- GZMB (granzyme B)
- TAF4 (TATA-box binding protein associated factor 4)
- NR4A2 (nuclear receptor subfamily 4 group A member 2)
- PTMA (prothymosin alpha)
- FOXO3 (forkhead box O3)
- CYP2E1 (cytochrome P450 family 2 subfamily E member 1)
- CDHR1 (cadherin related family member 1)
- ADH5 (alcohol dehydrogenase 5 (class III), chi polypeptide)
- CDH3 (cadherin 3)
- PLXNB2 (plexin B2)
- PGRMC1 (progesterone receptor membrane component 1)
- PTK2B (protein tyrosine kinase 2 beta)
- SNCA (synuclein alpha)
- SMYD3 (SET and MYND domain containing 3)
- NRIP1 (nuclear receptor interacting protein 1)
- ABCD3 (ATP binding cassette subfamily D member 3)
- ASB4 (ankyrin repeat and SOCS box containing 4)
- CMAS (cytidine monophosphate N-acetylneuraminic acid synthetase)
- TBX10 (T-box transcription factor 10)
- FOXM1 (forkhead box M1)
- GZMK (granzyme K)
- SLC27A3 (solute carrier family 27 member 3)
- CTSE (cathepsin E)
- SNTB2 (syntrophin beta 2)
- GOSR1 (golgi SNAP receptor complex member 1)

Down-regulated or lower (42):
IL22RA1, MRPS16, MTCL1, CEP85, DPT, BSPRY, SGCB, ANK2, PRDX3, HNRNPH2, ATG9A, ZNF586, HOXB8, ELK4, ADRA2A, NAV2, FOXG1, ATP5MJ, ALG12, ADA, DSP, PDE4DIP, ZNF783, GLP2R, CDC45,
ZNHIT6, ZNF395, BCLAF1, ZNF79, FUBP1, ARHGEF18, CDV3, SNX7, ADD3, HDAC6, EIF4A1, RETREG2, ZNHIT2, ASIC2, APOE, DHX38, LPAR2
